Gene set: GW-8510-7067
Species: Homo sapiens
Database: Harmonizome dataset CMAP Signatures of Differentially Expressed Genes for Small Molecules
Set type: small molecule perturbation
Association: gene-small molecule associations by differential expression of gene following small molecule perturbation
Measurement: gene expression by microarray

Increased expression (99):
- AKR1C1 (aldo-keto reductase family 1 member C1)
- ALDH4A1 (aldehyde dehydrogenase 4 family member A1)
- APLP1 (amyloid beta precursor like protein 1)
- APP (amyloid beta precursor protein)
- ARC (activity regulated cytoskeleton associated protein)
- ARPC4 (actin related protein 2/3 complex subunit 4)
- ASIC1 (acid sensing ion channel subunit 1)
- B9D1 (B9 domain containing 1)
- BLZF1 (basic leucine zipper nuclear factor 1)
- CACNB3 (calcium voltage-gated channel auxiliary subunit beta 3)
- CCN1 (cellular communication network factor 1)
- CCNT2 (cyclin T2)
- CD24 (CD24 molecule)
- CD40 (CD40 molecule)
- CDKN1C (cyclin dependent kinase inhibitor 1C)
- CLDN1 (claudin 1)
- CTSZ (cathepsin Z)
- CXCL1 (C-X-C motif chemokine ligand 1)
- CXCL2 (C-X-C motif chemokine ligand 2)
- CXCL3 (C-X-C motif chemokine ligand 3)
- CXCL8 (C-X-C motif chemokine ligand 8)
- DUSP1 (dual specificity phosphatase 1)
- ECPAS (Ecm29 proteasome adaptor and scaffold)
- EML3 (EMAP like 3)
- ERCC1 (ERCC excision repair 1, endonuclease non-catalytic subunit)
- FAXDC2 (fatty acid hydroxylase domain containing 2)
- FCMR (Fc mu receptor)
- FER1L4 (fer-1 like family member 4 (pseudogene))
- FH (fumarate hydratase)
- FOS (Fos proto-oncogene, AP-1 transcription factor subunit)
- FUBP1 (far upstream element binding protein 1)
- GABRR2 (gamma-aminobutyric acid type A receptor subunit rho2)
- GADD45B (growth arrest and DNA damage inducible beta)
- GTPBP4 (GTP binding protein 4)
- H2AC8 (H2A clustered histone 8)
- H2BC7 (H2B clustered histone 7)
- H2BC8 (H2B clustered histone 8)
- HMGCS1 (3-hydroxy-3-methylglutaryl-CoA synthase 1)
- HOXB2 (homeobox B2)
- IL6 (interleukin 6)
- JUN (Jun proto-oncogene, AP-1 transcription factor subunit)
- JUNB (JunB proto-oncogene, AP-1 transcription factor subunit)
- KLF2 (KLF transcription factor 2)
- KRIT1 (KRIT1 ankyrin repeat containing)
- KRT4 (keratin 4)
- LIMK1 (LIM domain kinase 1)
- LOC157562
- LPP (LIM domain containing preferred translocation partner in lipoma)
- MAOA (monoamine oxidase A)
- MAPK3 (mitogen-activated protein kinase 3)
- MAPK8IP3 (mitogen-activated protein kinase 8 interacting protein 3)
- MED6 (mediator complex subunit 6)
- METTL5 (methyltransferase 5, N6-adenosine)
- MYC (MYC proto-oncogene, bHLH transcription factor)
- MYL4 (myosin light chain 4)
- NCF4 (neutrophil cytosolic factor 4)
- NCS1 (neuronal calcium sensor 1)
- NGDN (neuroguidin)
- NPFFR1 (neuropeptide FF receptor 1)
- NPM3 (nucleophosmin/nucleoplasmin 3)
- NR4A2 (nuclear receptor subfamily 4 group A member 2)
- ODF2 (outer dense fiber of sperm tails 2)
- PAQR6 (progestin and adipoQ receptor family member 6)
- PARVB (parvin beta)
- PIGC (phosphatidylinositol glycan anchor biosynthesis class C)
- PLCB3 (phospholipase C beta 3)
- PLXNA3 (plexin A3)
- PPP2R5C (protein phosphatase 2 regulatory subunit B'gamma)
- PRKAR1B (protein kinase cAMP-dependent type I regulatory subunit beta)
- PTGS2 (prostaglandin-endoperoxide synthase 2)
- QKI (QKI, KH domain containing RNA binding)
- RBM3 (RNA binding motif protein 3)
- RHOB (ras homolog family member B)
- RNF126P1 (ring finger protein 126 pseudogene 1)
- RPL14 (ribosomal protein L14)
- RPS9 (ribosomal protein S9)
- SAT1 (spermidine/spermine N1-acetyltransferase 1)
- SCML1 (Scm polycomb group protein like 1)
- SCML2 (Scm polycomb group protein like 2)
- SEC63 (SEC63 protein translocation regulator)
- SERPINB2 (serpin family B member 2)
- SIK1 (salt inducible kinase 1)
- SLC22A13 (solute carrier family 22 member 13)
- SLC30A5 (solute carrier family 30 member 5)
- SNORA21 (small nucleolar RNA, H/ACA box 21)
- SPAM1 (sperm adhesion molecule 1)
- STAG3 (STAG3 cohesin complex component)
- STAG3L4 (STAG3 cohesin complex component like 4 (pseudogene))
- TAGLN3 (transgelin 3)
- TCP11L1 (t-complex 11 like 1)
- TCTN1 (tectonic family member 1)
- TCTN2 (tectonic family member 2)
- TGFB2 (transforming growth factor beta 2)
- TH (tyrosine hydroxylase)
- TNFAIP3 (TNF alpha induced protein 3)
- TPM2 (tropomyosin 2)
- TTC12 (tetratricopeptide repeat domain 12)
- URI1 (URI1 prefoldin like chaperone)
- VIPR2 (vasoactive intestinal peptide receptor 2)

Decreased expression (100):
ALKBH1 ANKRD49 ARHGEF3 ARL4A BAG3 BCAR3 BTG1 CASP3 CBR3 CDCA4 CDCA8 CDKN2AIP CHD1 CHD8 CLK4 CLP1 CSTF2T CTCF DBF4 DNAJB1 DPF2 DUSP11 DUSP6 E2F6 E2F8
ERCC6L FADD FBXO34 FBXO5 FEN1 FOSL1 FOXD1 FZD8 GCC1 GOLPH3 GPR87 GSPT2 GTF2B GUSBP3 HAS2 HAUS3 HILPDA HJURP HSPBAP1 IMP3 INAVA IRS1 JMJD1C KEAP1 KIF23
KLHL21 KMT5B LEMD3 LIPT1 LOC100272216 MAP4K3 MED7 MGA MRM3 NDC80 NFE2L2 NRBF2 OXSM PEX11B PLEKHF2 PNRC2 PPM1D PTRH2 RANBP6 RBM7 RDH14 REV3L RIOX1 RNF111 RNF113A
RSBN1 SCO2 SIRT1 SIRT7 SLC61A1 SMG8 SOX9 TAF5 TBCC TEFM THAP11 TOB1 TRIB3 TRIM13 TSPYL5 TTK TYW2 XBP1 XKR8 ZBED5 ZC3H4 ZNF217 ZNF248 ZNF443 ZNF7
